# 29d captopril

Organism: Rattus norvegicus
Source: Enrichr library TG GATES 2020
Set type: genes differentially expressed in rat or human cells and tissues after a compound
Resource: https://toxico.nibiohn.go.jp/english/

Genes (71):
- Atp13a5 (ATPase 13A5)
- Mab21l3 (mab-21 like 3)
- Asrgl1 (asparaginase and isoaspartyl peptidase 1)
- Hsd17b2 (hydroxysteroid (17-beta) dehydrogenase 2)
- Oscp1 (organic solute carrier partner 1)
- B3gnt2 (UDP-GlcNAc:betaGal beta-1,3-N-acetylglucosaminyltransferase 2)
- Dusp6 (dual specificity phosphatase 6)
- Apol7a (apolipoprotein L7A)
- Slc8a1 (solute carrier family 8 member A1)
- Mcm6 (minichromosome maintenance complex component 6)
- Zfp354a (zinc finger protein 354A)
- Cyp4v3 (cytochrome P450, family 4, subfamily v, polypeptide 3)
- Klf15 (KLF transcription factor 15)
- Tstd1 (thiosulfate sulfurtransferase like domain containing 1)
- Scd (stearoyl-CoA desaturase)
- Onecut1 (one cut homeobox 1)
- Fkbp5 (FKBP prolyl isomerase 5)
- Tsc22d3 (TSC22 domain family, member 3)
- Gstp3 (glutathione S-transferase pi 3)
- Ier5 (immediate early response 5)
- Foxa2 (forkhead box A2)
- LOC100912031 (uncharacterized LOC100912031)
- Serpinb1a (serpin family B member 1A)
- Vopp1 (VOPP1 WW domain binding protein)
- Vps37b (VPS37B subunit of ESCRT-I)
- Sqle (squalene epoxidase)
- Polr1e (RNA polymerase I subunit E)
- Idi1 (isopentenyl-diphosphate delta isomerase 1)
- Fgr (FGR proto-oncogene, Src family tyrosine kinase)
- Clec12a (C-type lectin domain family 12, member A)
- Miox (myo-inositol oxygenase)
- Tle3 (TLE family member 3, transcriptional corepressor)
- Pxmp4 (peroxisomal membrane protein 4)
- Cyp2j4 (cytochrome P450, family 2, subfamily j, polypeptide 4)
- Rasgef1b (RasGEF domain family, member 1B)
- Plvap (plasmalemma vesicle associated protein)
- Elf1 (E74 like ETS transcription factor 1)
- Dipk2a (divergent protein kinase domain 2A)
- Znrf1 (zinc and ring finger 1)
- Pim3 (Pim-3 proto-oncogene, serine/threonine kinase)
- Slc9a9 (solute carrier family 9 member A9)
- Bhlhe40 (basic helix-loop-helix family, member e40)
- Rgs3 (regulator of G-protein signaling 3)
- Lysmd2 (LysM domain containing 2)
- Thbd (thrombomodulin)
- Rfc4 (replication factor C subunit 4)
- Tsku (tsukushi, small leucine rich proteoglycan)
- Dact2 (dishevelled-binding antagonist of beta-catenin 2)
- Akr1c1 (aldo-keto reductase family 1, member C1)
- Tceal1 (transcription elongation factor A like 1)
- Usp2 (ubiquitin specific peptidase 2)
- Jag1 (jagged canonical Notch ligand 1)
- Ip6k2 (inositol hexakisphosphate kinase 2)
- Prtg (protogenin)
- Rprm (reprimo, TP53 dependent G2 arrest mediator homolog)
- Ppih (peptidylprolyl isomerase H)
- Abcg8 (ATP binding cassette subfamily G member 8)
- Helz2 (helicase with zinc finger 2)
- Cdkn1a (cyclin-dependent kinase inhibitor 1A)
- Inmt (indolethylamine N-methyltransferase)
- Hdc (histidine decarboxylase)
- Rbm15 (RNA binding motif protein 15)
- Tm7sf2 (transmembrane 7 superfamily member 2)
- Plaat1 (phospholipase A and acyltransferase 1)
- Agl (amylo-alpha-1,6-glucosidase and 4-alpha-glucanotransferase)
- Ildr2 (immunoglobulin-like domain containing receptor 2)
- Gsta3 (glutathione S-transferase alpha 3)
- Zeb2 (zinc finger E-box binding homeobox 2)
- Eeig2 (EEIG family member 2)
- Nfkbiz (NFKB inhibitor zeta)
- Inhba (inhibin subunit beta A)
